Gene list: CPC004 HEPG2 6H-piplartine-10.0
Species: Homo sapiens
Database: Enrichr library LINCS L1000 Chem Pert
Set type: genes differentially expressed after treatment with a drug or compound
Resource: https://clue.io/

Up-regulated or higher (91):
GUF1 ZNF586 LIMCH1 CRY2 CD44 CDC40 CCDC59 ZNF93 SLC22A1 GABBR2 OSGIN1 ZNHIT1 SIKE1 PTK2B ITGB5 PLXNA1 EDA2R UBQLN2 PLS3 RREB1 ZPBP CORO1A PHGDH RFX1 HNF4G
ADAMTS8 ITGB6 TCP11L1 PLXDC1 AMDHD2 IPO13 REG1CP H2BC8 ZSCAN12 ADH5 RFPL2 ATP2B2 CPNE6 ZNF839 P4HA2 HSP90B1 SLC3A2 SMPD1 CA4 BMAL1 HEMK1 BHMT PLP1 ZZEF1 UTP14A
HDAC6 FOXC2 ZP2 ARL6IP1 TMEM106C ZRSR2 ZNF84 ATG4A GABRG2 BBX RRAGA DUSP5 APOE MYC C5 ALDH18A1 ODR4 ERC2 TMEM97 RPL18 ZNRF4 DICER1 RETREG2 NFIB ARHGAP33
ELAC2 TEAD3 SLC30A10 RGS5 ZNF10 C3AR1 RASA1 SSTR3 OR10H2 SMYD3 DTNB POLR1HASP HERC6 PLCB3 ZSCAN16 ZYX

Down-regulated or lower (46):
ADK, AGK, AKIRIN2-AS1, AKR1A1, AKR1C1, AQP1, ARHGAP25, ARID3B, ATP2B1, ATP9A, ATXN10, ATXN2, BUB1, CBFA2T2, CCDC33, CCDC40, CEP97, CGREF1, CHN2, CLDN11, CORO1C, CORO2B, CRYZ, CTTN, CYFIP2,
CYP2A7, DAXX, DCPS, DENR, DNAH3, ERG28, FCER2, GPRASP3, GRIN1, ICAM3, IFFO1, JUN, LPGAT1, MVB12B, NALF2, NUBP2, OXA1L, RELB, SMNDC1, TAPBPL, TP53BP1
